Organism: Homo sapiens
Source: Harmonizome dataset DeepCoverMOA Drug Mechanisms of Action
Set type: drug perturbation
Association: gene-small molecule associations by differential expression of gene following small molecule perturbation
Measurement: protein expression by mass spectrometry

High expression (98):
FGA, APOB, FN1, PAH, FGB, FGFBP1, INPP5J, NBR1, NDFIP1, TMEM59, HMGCR, SCD, LRP10, GDF15, FDFT1, TAX1BP1, TSPAN3, ITM2B, LAPTM4A, CDKN1A, NDFIP2, ITM2C, NCOA4, DEPTOR, ECM1,
PDCD4, ACSS2, F13A1, RPL36A, VAV1, HMGCS1, SQLE, MAP1LC3B2, MSMO1, IDI1, APOE, TRIM2, TNFRSF21, PCSK9, DAP, SLC49A4, SERPINE1, LSS, CD63, ABCA3, TACSTD2, SLFN5, DNMBP, CALCOCO2, C4BPA,
C7, NR4A2, SQSTM1, PSAP, SLC43A2, PCK2, TM7SF2, LPIN1, HSD17B7, CYP51A1, SLC7A11, DHCR7, MVK, LTBP3, PBXIP1, THSD4, IFNGR1, ELOVL6, RNF149, HMOX1, NIBAN1, SULF2, F2RL1, OPTN, ABTB1,
AREG, PGPEP1, SCNN1A, LAMC2, TP53I3, FGFR4, SREBF1, GJB3, NR4A1, TMEM231, CLK1, PCMTD1, ITGB1, SC5D, ARHGEF28, ERG28, TMEM248, TNFRSF10B, GINM1, H1-0, MFGE8, HGFAC, H6PD

Low expression (100):
CDC20 GMNN ARHGEF39 PLK1 TOP2A CCNB1 CLSPN PTTG1 CCNA2 UBE2S TYMS KIF22 SACK1D PSRC1 RRM2 GAS2L3 PCLAF BUB1 JAK3 DONSON KIF20A SHCBP1 KIF11 GTSE1 ZNF714
KIF20B ANLN C5orf34 TK1 AURKA UBE2T CDCA2 RNF138 AURKB RAD51 SGO2 SKP2 KIF2C ODC1 PBK CCNB2 DLGAP5 FAM111B RAD51AP1 RGS3 CDCA5 ESPL1 ASPM KIF18A WDR54
EXO1 PTK6 WDR76 TPX2 ORC6 RAD54B G2E3 KNL1 FBXO5 SUV39H1 KNSTRN ECT2 TTK MCM10 PABPC1 HIF1A NET1 ESCO2 SORT1 CDCA8 DES DEPDC1 KLHL15 CEP44 BUB1B
CDC6 HMMR HELLS PRR11 PKMYT1 CENPE SPAG5 NDC80 MIS18BP1 CDC7 UBE2C NUSAP1 CHEK1 AMD1 PRC1 MTFR2 ARHGAP11A TACC3 CCDC138 KIF18B SASS6 CENPF ZNF367 USP37 MIS18A

Gene list: AZD4547
A member of the class of benzamides that is a carboxamide resulting from the formal condensation of the carboxy group of 4-(cis-3,5-dimethylpiperazin-1-yl)benzoic acid with the amino substituent of 5-[2-(3,5-dimethoxyphenyl)ethyl]-1H-pyrazol-3-amine. It is an inhibitor of the fibroblast growth factor receptor (FGFR). (Chemical Entities of Biological Interest Ontology, CHEBI_63453)
Link: https://pubchem.ncbi.nlm.nih.gov/compound/51039095
